Organism: Homo sapiens
Source: Enrichr library LINCS L1000 Chem Pert
Set type: genes differentially expressed after treatment with a drug or compound
Resource: https://clue.io/

Up-regulated or higher (34):
ADH5, AFF1, AK2, AMDHD2, APOE, ARL4A, ASMT, ATP2B1, B9D2, CD33, CLN5, DCLK1, DDIT4, DPM2, DSP, ELAVL2, ELK4, ENC1, GAR1, GFAP, GREM2, H2BC8, IDUA, IGFBP1, KRT10,
MAPKBP1, MNAT1, NOS3, NXT1, PMP22, STXBP1, TRIM13, UBE2C, ZNF287

Down-regulated or lower (13):
ADO, AKIRIN2-AS1, AP1S1, ASPH, CACNB1, GYG2, HROB, LDB3, LMX1B, NR0B1, NR0B2, TAFAZZIN, ZNF10

Gene set: CPC006 A549 6H-menadione-10.0
